# GSE100067 Islet-Lung Mm MacrophNODShiLtJ

Organism: Homo sapiens
Source: Enrichr library Diabetes Perturbations GEO 2022
Set type: genes differentially expressed in disease samples or models against controls
Resource: https://appyters.maayanlab.cloud/#/Gene_Expression_T2D_Signatures

Down-regulated or lower (199):
ABCA6, ABI3BP, ABTB2, ADAM23, ADAM8, ADAMTS5, ADGRG6, ADORA2A, ADORA2B, ADRA2A, AFF3, AHNAK, ALDH1A2, ANKRD33B, ANKRD37, ANXA8, AQP1, AQP9, AREG, ARHGAP44, B3GNT5, BCAM, CACNB3, CADM3, CALCB,
CAPN11, CCDC149, CCIN, CCL17, CCL22, CCL7, CCR7, CD163, CD19, CD2, CD226, CD3E, CD3G, CD6, CD80, CDC42EP2, CDKN2B, CFP, CGNL1, CHN2, CISH, CLCN1, CLDN18, CNNM1, CREM,
CRIPTO, CRYAB, CSRNP3, CTNND2, CX3CL1, CXCL13, CXCL3, CXCR5, DDR1, DLGAP3, DMKN, DNAH3, DOK2, DPF3, DUSP14, DUSP5, EHF, ENO2, ERMN, ETNK2, FAM131B, FGF18, FGFR1, FHL3, FLRT3,
FN1, FSCN1, GATA3, GDA, GFRA2, GLIPR2, GLS2, GPBAR1, GPR171, GPR85, GPRC5A, HAVCR1, HDAC1, HDC, HEPACAM2, HOPX, HR, IFITM1, IKZF3, IL1R2, IL4I1, IL6, INHBA, INMT, IRF4,
ITGA3, ITGB7, KANK4, KAZALD1, KCNH4, KCNQ1, KCTD17, KDM6B, KLF5, KLRD1, LMO1, LRG1, LRRC14B, LRRC32, LSMEM1, MAP3K6, MARCO, MFAP4, MMP19, MMP25, MORN3, MREG, NDRG1, NECTIN1, NMRK1,
NR4A3, NRG1, NRGN, NXPH4, ORM1, OTOF, P2RY10, PALLD, PAQR8, PAX5, PAX8, PDPN, PGF, PLCD1, PLET1, PTGER2, PTGIR, RADIL, RAMP3, RBPMS2, RD3, REM1, RFX2, RHOBTB3, RHOF,
RLN1, S100A4, S100A6, S100A9, S1PR5, SCGB1A1, SCN7A, SDC1, SELP, SEMA7A, SFTPA1, SFTPB, SFTPC, SFTPD, SLC24A1, SLC27A3, SLC28A3, SLC34A2, SLC39A12, SLC9A4, SNAI1, SNPH, SOD3, SPATA32, SPHK1,
SPINK2, ST3GAL5, STAT4, STK32C, SYN1, SYNPO2, TIAM1, TIMD4, TIMP1, TMEM132C, TMTC2, TNFRSF9, TNFSF14, TPBG, TREH, TSHZ3, UCP1, UPK3B, UTF1, VDR, WNT11, ZBTB32, ZBTB46, ZFP57

Study: GSE100067
